Organism: Mus musculus
Source: Enrichr library Gene Perturbations from GEO
Set type: genes differentially expressed after knockdown, knockout, mutation or overexpression of the named gene
Resource: http://www.ncbi.nlm.nih.gov/geo/

Up-regulated or higher (415):
Cds2, Csde1, Kif1a, Clcn6, Syn2, Slc2a1, Tshz2, Chd4, Cd83, Tgoln1, Kazn, Ddc, Arhgap24, Hyou1, Plcb4, Cacna2d1, Wdfy3, Elmo1, Rasd1, Plaat1, Tspan2, Ank3, Gabrb1, Kif3a, Glo1,
Pigb, Gal, Ctcf, Ank1, Uhmk1, Ccdc59, Ptprs, Pycr1, Rad1, Smarcc1, Gfra2, Tanc1, Cldn2, Msantd2, Serpina1a, Map1b, Dync1li1, Prepl, Sgk1, Trim44, Bltp2, Klf15, Rora, B3galt1, Borcs7,
Pomc, Epm2aip1, Cnr1, Pakap, Syt9, Cdkn1a, Txnip, Sema3c, Tacr3, Arhgap12, Slc6a6, Pkib, Rbfox1, Galc, Nrip3, Cth, Gjb6, Ate1, Cacnb4, Spp1, Ttc3, Chrnb2, Sptb, Trh, Isoc1,
Smarca4, Ncs1, Gh, Epas1, Pitpnc1, Rcan2, Napb, Gm2223, Ntng1, Sparc, Tmem106b, Extl3, Septin3, Syt1, Tenm1, Pak3, Rb1, Cnmd, Tmcc3, Fzd1, Rasgrp1, Stxbp6, Elavl4, Tnnt1, Gpx3,
Slc47a1, Rsph1, Srpk2, Prkacb, Gbx2, Pdgfra, Ednrb, Smad3, Xiap, Prxl2c, Hcrt, Trappc13, Adcyap1r1, Tac2, Tpr, Calb2, Exoc8, Slc5a7, Ankhd1, Ppp6r2, Habp4, Sytl4, Kcna6, Ubfd1, Peg3,
Sh3bgrl2, Arnt2, Klhl24, Irs4, Gabra3, Gnaq, Efcab14, B4galt5, Ass1, Acaa1a, Sorbs1, Uchl5, Trim2, Dstyk, Cntnap4, Adcy7, Slc7a3, Cbln1, Actb, Ids, Rasgrf2, Cyb5b, Gsr, Ugcg, Map2,
Tcf7l2, Ralbp1, Slc1a6, Cited2, Glg1, Hdlbp, Foxp2, Gfra1, Dlg2, Hsf2, Lgals8, Bmpr1b, Ttc8, Gm14419, Fmod, Magi3, Calml4, Heph, Dnajc18, Aqp4, Fam227b, LOC100047957, Pdpk1, Rgs16, Gad2,
Apbb2, Epha5, Mgp, Nefh, Grik2, Nsd1, 6430548M08Rik, Acaca, Chst11, 1500004A13Rik, Nkap, Tppp3, Paip1, Inafm2, Gpr83, Zfp386, Plxnc1, Ahi1, Med14, Gjd2os, Gpd2, Cfap97, Gabra2, Oprl1, Lrrc8a,
Kif5b, Ubr2, Ctsh, Kif5a, Saa2, Twf1, Avp, Dhx36, Elovl6, Patj, Atp8a1, Cacnb2, Lrrtm2, Atl3, Fpr2, Dcbld2, Slc17a6, Tsc22d3, Atrn, Stx3, Hspb1, Mtmr2, Sult1a1, Sdc4, Baiap3,
Cited1, Bhlhe41, Cdk14, Parp8, Luc7l, Ache, Stk25, Naf1, Net1, Brox, Mturn, Cdh13, Adcyap1, Slc8a3, Ube3a, Opa1, Akap12, Tollip, Supt16, Tenm4, Kif5c, Zfa-ps, Ube2k, Grb10, Plin4,
Sel1l, Mab21l1, Lhx8, Elovl4, Usp22, Sema3a, Cacna1e, Calcr, Chrm4, Alg1, Kcnj2, Pam, Dgcr8, Rbfox3, Pmaip1, Lats1, Tfrc, Rragd, Ptch1, Abcd2, Nts, Lsm12, Slc18a3, Gnas, Cckar,
Cd200, Igf2r, Itih2, Lpar1, Dpysl2, 2900097C17RIK, Timp3, Evi5, Nr2f2, Uncx, Gstm6, Tmem121, Cacng7, Lhx9, F13a1, Fndc1, Nebl, Camk2a, Gabrb3, Zfp423, Bpnt1, Peak1, Lpgat1, Adarb1, Pbrm1,
Phactr1, Defa24, Tiparp, Irs1, Dgkg, Agt, Zdhhc20, Pde10a, Atcay, Endod1, 2210418O10Rik, Rabgap1, Nrip1, Mbtps1, Prl, Zfp612, 2700079J08Rik, Syt11, Rfk, Lhx6, Plscr2, Gjc3, Eif4g1, Shh, Mapt,
B3galt5, Ythdf2, Gm14326, Hipk1, Atp6v0a1, Kitl, Vav3, Gjc1, Plce1, Runx1t1, Tgoln2, Rab5b, Dlk1, Cabp7, Zfp60, Arl10, Kcnip4, Nacc2, Mid2, Btbd3, Elavl2, Sult4a1, Vamp1, Pbx3, Npy2r,
Agtpbp1, Htr2c, Gabrb2, Nat8f5, Akt3, Ogn, Aldh1a1, Ngfr, Klf9, Tom1l2, Fgfr3, Sfrp2, Zbtb7a, Slc12a2, Usp13, Scn8a, Glrx, Trpc5, Resp18, Gm3579, Impact, Sncg, Hspb8, Amigo1, Oxt,
Caln1, Robo1, Gsk3b, Atp1b2, Me2, Pvalb, Pde1a, Vwa5a, Ecrg4, Mcm6, Ecel1, Phip, Spin1, Mcf2, Prkar2a, Otx2, Atxn7l3b, Mgat3, Ntrk2, Tuft1, Usp15, Pcdh20, Camk1g, Ddx19a, Itih3,
Adar, Sfswap, Rtl8c, Magi1, Pygm, Ndufaf1, LOC100505088, Sycp3, Gucy1a1, Scd1, Ogfrl1, Mobp, Gcc2, Syt4, Syncrip

Down-regulated or lower (185):
1810009N02Rik 2810459M11Rik Abi3bp Acot1 Acy3 Adgrb1 AI594671 Akr1c14 Alas2 Anxa4 Arap2 Atg16l1 AU016916 BC022687 Bhlhe22 Blnk Ca12 Cacnb3 Ccl27b Cd34 Cd47 Cdc25b Cdk1 Chi3l1 Chrd
Cldn23 Coch Col6a1 Cplx3 Crym Ctns Dcpp2 Ddit4l Dgkz Dkk3 Dkkl1 Dmkn Dmtn Dtl Dusp14 Ect2 Eepd1 Egln3 Nbl1 Ephb6 Epop Epor Eqtn Erdr1x Eri2
Extl1 Fabp7 Fam111a Fam131a Fam131b Fancl Fezf2 Fhl2 Fjx1 Frzb Gdpd3 Gm3716 Gm6756 Gm8096 Gng13 Gon4l Gprc5b Hba-a2 Hbb-b1 Hbb-b2 Hes5 Hexd Hhatl Hkdc1 Hsd3b3
Icam5 Igfbp6 Ikbip Il15 Irak1bp1 Itgam Itpka Junb Kcnj4 Kdr Khdrbs3 Klf10 Ldaf1 Leng8 Lgals3 Lhx2 Lipg Lmcd1 Lrrc57 Mad2l1 Mbd2 Meg3 Melk Mfge8 Mocs2
Mthfsl Mup7 Myl4 Necab3 Neurod6 Nptx1 Nptx2 Nr4a2 Nrde2 Nup35 Olfm1 Ovol2 Pbk Pdzph1 Pdzrn3 Phgdh Pisd Pisd-ps3 Ccn3 Plxnd1 Pm20d1 Pnpt1 Rbp4 Prss12 Prss23
Prss35 Psrc1 Ptgs2 Rasal1 Rasl10a Rasl11b Rgs11 Cck Rlbp1 Rnf149 Rpe65 Rpia Rpl39 Rrm2 Rspo2 Rtn4r Ryr1 S100a6 Cabp1 Satb2 Scara3 Sel1l3 Septin11 Slc15a2 Slc30a3
Slc37a2 Slc7a8 Smoc2 Sox13 Spry2 Srrm2 Stac2 Stx1a Tbr1 Tesc Thbs4 Tmem100 Tmem121b Tmem260 Tmem267 Tnc Tnfrsf13b Tnfrsf25 Tnnc1 Tnnt2 Trim54 Trim59 Tuba8 Unc13a Unc13b
Vip Wdr83os Xlr3b Xlr4c Ybx2 Zbtb18 Zbtb35 Zfp160 Zfp239 Zfp40

Gene set: Ache AChE-S over-expressor mutation mouse GSE31458 sample 2433
Study: GSE31458
